# CPC014 HEPG2 6H-BRD-K50140147-10.0

Organism: Homo sapiens
Source: Enrichr library LINCS L1000 Chem Pert
Set type: genes differentially expressed after treatment with a drug or compound
Resource: https://clue.io/

Up-regulated or higher (107):
ABI2, ACO2, ADAMTS8, ADCY2, ALDH18A1, ANKRD10, ANKRD17, AOX1, ARSD, ASPA, ATN1, AURKB, B4GALNT1, BIK, BRD3OS, BTBD3, C5, CALD1, CALM3, CAPZA2, CASP10, CBFA2T2, CBLL1, CCDC81, CCL25,
CCND2, CCND3, CDC45, CDK18, CHTOP, COPS7A, CSF3, CYP51A1, DAP, DCT, DDB2, DDX10, DDX3X, DGAT1, DLEC1, DLGAP4, DNAJA4, DNAJC16, DNASE1L2, DTNA, EHD2, ELAC2, ERG, GGT1, GJB1,
GTF2H2B, HAVCR1, HDC, HLA-C, HLA-DRB4, HSPA13, HUS1, ICAM1, ITCH, KAT6A, KCND3, KCNK7, KCNN1, KCNS3, KLHL26, KLK8, LGI1, LHCGR, LMO4, LOX, LSM14A, MAPRE3, MARS1, NPAS1, NPR1,
NPR2, NQO2, NUS1P3, OGT, OR7A5, P4HTM, PATJ, PGGT1B, PKP3, PLPBP, PPID, PTMA, PTPN13, RAD50, RAP1GAP, RECK, RFX1, SIGLEC8, SPICE1, SQLE, STUB1, TAF1A, TAOK2, TBC1D1, TLL2,
TP53BP1, TRAPPC3, USP14, WASHC3, XPNPEP2, ZNRF4, ZZEF1

Down-regulated or lower (96):
- ABHD6 (abhydrolase domain containing 6, acylglycerol lipase)
- ADAM3A (ADAM metallopeptidase domain 3A (pseudogene))
- ADCY2 (adenylate cyclase 2)
- ADGRB3 (adhesion G protein-coupled receptor B3)
- ADI1 (acireductone dioxygenase 1)
- ADM (adrenomedullin)
- AGRN (agrin)
- ALAD (aminolevulinate dehydratase)
- ALPK3 (alpha kinase 3)
- ARHGAP25 (Rho GTPase activating protein 25)
- ARNT2 (aryl hydrocarbon receptor nuclear translocator 2)
- ARPP19 (cAMP regulated phosphoprotein 19)
- ASAP3 (ArfGAP with SH3 domain, ankyrin repeat and PH domain 3)
- ASCL1 (achaete-scute family bHLH transcription factor 1)
- ASGR2 (asialoglycoprotein receptor 2)
- ASS1 (argininosuccinate synthase 1)
- ATP5PD (ATP synthase peripheral stalk subunit d)
- ATP6V1D (ATPase H+ transporting V1 subunit D)
- B3GNT3 (UDP-GlcNAc:betaGal beta-1,3-N-acetylglucosaminyltransferase 3)
- BCAP29 (B cell receptor associated protein 29)
- BCLAF1 (BCL2 associated transcription factor 1)
- BID (BH3 interacting domain death agonist)
- BTF3P11 (basic transcription factor 3 pseudogene 11)
- C2 (complement C2)
- CADM4 (cell adhesion molecule 4)
- CAPN10 (calpain 10)
- CARMIL1 (capping protein regulator and myosin 1 linker 1)
- CASP2 (caspase 2)
- CCL18 (C-C motif chemokine ligand 18)
- CCNF (cyclin F)
- CD47 (CD47 molecule)
- CDK10 (cyclin dependent kinase 10)
- CDKL1 (cyclin dependent kinase like 1)
- CENPN (centromere protein N)
- CENPS (centromere protein S)
- CHN1 (chimerin 1)
- CHRNA4 (cholinergic receptor nicotinic alpha 4 subunit)
- CHST5 (carbohydrate sulfotransferase 5)
- COASY (Coenzyme A synthase)
- COG7 (component of oligomeric golgi complex 7)
- COIL (coilin)
- COL5A1 (collagen type V alpha 1 chain)
- COPZ2 (coat protein complex I subunit zeta 2)
- CRIM1 (cysteine rich transmembrane BMP regulator 1)
- CRTAP (cartilage associated protein)
- CTBS (chitobiase)
- CXCR6 (C-X-C motif chemokine receptor 6)
- DAG1 (dystroglycan 1)
- DDR2 (discoidin domain receptor tyrosine kinase 2)
- DHRS2 (dehydrogenase/reductase 2)
- DHX29 (DExH-box helicase 29)
- DPM3 (dolichyl-phosphate mannosyltransferase subunit 3, regulatory)
- EBP (EBP cholestenol delta-isomerase)
- ECEL1 (endothelin converting enzyme like 1)
- EFNB1 (ephrin B1)
- EGR1 (early growth response 1)
- EHMT1 (euchromatic histone lysine methyltransferase 1)
- EIF2B3 (eukaryotic translation initiation factor 2B subunit gamma)
- EML3 (EMAP like 3)
- EMX1 (empty spiracles homeobox 1)
- ENPP2 (ectonucleotide pyrophosphatase/phosphodiesterase 2)
- EPAS1 (endothelial PAS domain protein 1)
- ETV5 (ETS variant transcription factor 5)
- EVA1B (eva-1 homolog B)
- FAM149B1 (family with sequence similarity 149 member B1)
- FAS (Fas cell surface death receptor)
- FBXW7 (F-box and WD repeat domain containing 7)
- GNG5 (G protein subunit gamma 5)
- GPRASP3 (G protein-coupled receptor associated sorting protein family member 3)
- GTF2A2 (general transcription factor IIA subunit 2)
- GTF2E2 (general transcription factor IIE subunit 2)
- GUK1 (guanylate kinase 1)
- HAT1 (histone acetyltransferase 1)
- HCN2 (hyperpolarization activated cyclic nucleotide gated potassium and sodium channel 2)
- HLA-DMA (major histocompatibility complex, class II, DM alpha)
- IFRD2 (interferon related developmental regulator 2)
- IL1B (interleukin 1 beta)
- ILK (integrin linked kinase)
- ITGAE (integrin subunit alpha E)
- KIAA0753 (KIAA0753)
- LDAH (lipid droplet associated hydrolase)
- MRGBP (MRG domain binding protein)
- NFIL3 (nuclear factor, interleukin 3 regulated)
- NGRN (neugrin, neurite outgrowth associated)
- NRAS (NRAS proto-oncogene, GTPase)
- OXSM (3-oxoacyl-ACP synthase, mitochondrial)
- PRKCQ (protein kinase C theta)
- RMC1 (regulator of MON1-CCZ1)
- SLC5A6 (solute carrier family 5 member 6)
- SLITRK2 (SLIT and NTRK like family member 2)
- SOCS2 (suppressor of cytokine signaling 2)
- TFDP1 (transcription factor Dp-1)
- TRIB1 (tribbles pseudokinase 1)
- TXLNA (taxilin alpha)
- TXNL4B (thioredoxin like 4B)
- UFM1 (ubiquitin fold modifier 1)
